Organism: Homo sapiens
Source: Enrichr library LINCS L1000 Chem Pert
Set type: genes differentially expressed after treatment with a drug or compound
Resource: https://clue.io/

Up-regulated or higher (30):
- ALPG (alkaline phosphatase, germ cell)
- GOLPH3L (golgi phosphoprotein 3 like)
- POLR1HASP (POLR1H antisense, pseudogene)
- SLC25A16 (solute carrier family 25 member 16)
- ARHGAP25 (Rho GTPase activating protein 25)
- CREB3L1 (cAMP responsive element binding protein 3 like 1)
- HEBP1 (heme binding protein 1)
- ATF4 (activating transcription factor 4)
- ESS2 (ess-2 spliceosome associated protein)
- ZNF839 (zinc finger protein 839)
- AP1M2 (adaptor related protein complex 1 subunit mu 2)
- ADCK2 (aarF domain containing kinase 2)
- CD86 (CD86 molecule)
- ADCY2 (adenylate cyclase 2)
- SPAG7 (sperm associated antigen 7)
- ARID3B (AT-rich interaction domain 3B)
- CYB561 (cytochrome b561)
- ALAS1 (5'-aminolevulinate synthase 1)
- HCG4 (HLA complex group 4)
- HLTF (helicase like transcription factor)
- ATG9A (autophagy related 9A)
- JMJD6 (jumonji domain containing 6, arginine demethylase and lysine hydroxylase)
- EDNRB (endothelin receptor type B)
- FAIM (Fas apoptotic inhibitory molecule)
- CUL3 (cullin 3)
- ATF7IP (activating transcription factor 7 interacting protein)
- CAPRIN1 (cell cycle associated protein 1)
- CLDN7 (claudin 7)
- CAPNS1 (calpain small subunit 1)
- RBM6 (RNA binding motif protein 6)

Down-regulated or lower (55):
PGAM1 HMGA2 KIAA0319L ABCE1 NRTN PPP1R14B HUS1 NRIP3 PTGS2 FOXM1 LDLRAP1 P4HA2 ASAP2 MPZL1 P2RY14 KYAT3 PCNA INHBE FSD1 HTR3A MAP2K2 KHDRBS3 HUNK ADAR ZNF335
SERPINA6 ST8SIA3 IDH3A MT1G TCF12 KCNJ12 KCNN4 L1CAM BCAP29 DSN1 TRAM2 PTGES AP1S1 IFT81 STAT1 TANC2 ITCH MEIS3P1 ZSWIM8 NRP1 SPICE1 RPS6KB1 SLC29A1 NCR3 ECPAS
KAT7 TALDO1 MTMR7 CDK10 IL22RA1

Set: CPC017 PHH 24H-ic 261-10.0
